# Genes Up-Regulated In Myotonic Dystrophy 2 Markers In Human Skeletal Muscle GSE48828

Organism: Mus musculus
Source: Enrichr library HDSigDB Mouse 2021
Set type: gene signatures collected for Huntington's disease research
Resource: https://www.hdinhd.org/

Genes (1171):
Aadat Aasdh Abca9 Abcb4 Abcc9 Abhd10 Ablim1 Abr Acad11 Acad12 Acad8 Acat1 Ache Acot11 Acsf2 Actn3 Acvr2b Adam19 Adam22 Adam23 Adam25 Adamtsl3 Adamtsl5 Adarb1 Adck1
Adgra3 Adgrf2 Adgrf4 Adhfe1 Adprhl1 Aebp2 Afdn Aff3 Agbl1 Agbl3 Agk Agl Agmat Ago1 Ago4 Agpat3 Ahcyl2 Ahdc1 Ahnak Aig1 Akap1 Akap13 Akap6 Akap9 Aldh1a2
Aldh5a1 Aldh6a1 Alg6 Alms1 Alpk2 Als2 Amacr Amot Ampd1 Angpt1 Ank1 Ank2 Ank3 Ankfy1 Ankrd12 Ankrd16 Ankrd26 Ankrd50 Anks1b Ap3m2 Apc Apcdd1 Aplnr Apobec2 Apool
Aqp4 Aqp7 Ar Arglu1 Arhgap18 Arhgap21 Arhgap24 Arhgap28 Arhgap29 Arhgap32 Arhgap35 Arhgef10 Arhgef6 Arid4a Armcx4 Arpp21 Art1 Asah1 Asap2 Asb1 Asb10 Asb14 Asb15 Asb16 Asb4
Ash1l Aspa Asph Aspn Asxl2 Atad1 Atf7ip Atg2b Atm Atp1a2 Atp1b4 Atp2a1 Atp2a2 Atp2b2 Atp2b4 Atp7a Atp7b Atp8a1 Atrn Atrx Atxn1 Atxn7l2 Avil B3galt1 B3galt2
Baz2b Bckdhb Bcl2 Bclaf3 Bdh1 Bdh2 Bdp1 Bhlhe41 Bicc1 Birc6 Bivm Bptf Btbd6 Btbd9 Btd Btnl9 Btrc C1qtnf3 C2cd5 Cacna1s Cacna2d1 Cacng6 Calhm5 Calm1 Camk2g
Capn3 Capn6 Caprin2 Carf Carns1 Casq1 Castor2 Catsper2 Cav1 Cbfa2t2 Ccdc14 Ccdc141 Ccdc171 Ccdc186 Ccdc80 Ccdc88a Ccdc93 Ccdc9b Ccl20 Ccr3 Cd248 Cd274 Cd34 Cd36 Cd38
Cdc42bpa Cdc42bpb Cdca7l Cdh13 Cdh2 Cdk5rap3 Cdk6 Cdkal1 Cdon Cdrt4 Cds2 Cecr2 Cep170 Cep192 Cep85 Cep85l Cfap44 Chchd2l2 Chd2 Chd6 Chd9 Chrng Cilp Cirbp Clasp1
Clasp2 Clcn1 Clcn2 Clcn3 Clcn5 Clec2f Clmn Cmya5 Cnga1 Cnot6l Cntn1 Cobll1 Col15a1 Col19a1 Col1a1 Col1a2 Col24a1 Col3a1 Col4a3 Col4a4 Col4a5 Col5a2 Col6a1 Colgalt2 Colq
Coq10a Coq2 Coq3 Coq9 Cox15 Cox20 Cpe Cpeb2 Cpeb3 Cped1 Cplane1 Cpt2 Crebl2 Crebzf Cryzl1 Csad Csl Ctdsp2 Ctdspl Ctnna3 Ctnnd1 Cutc Cx3cr1 Cxadr Cxcr6
Cyb5d1 Cyfip2 Cyp2e1 Cyp4x1 Daam1 Dapk1 Dapk2 Dbp Ddi2 Ddit4l Ddx42 Ddx60 Dennd11 Dennd1b Dennd2c Det1 Dgcr8 Dglucy Dhtkd1 Dhx35 Dicer1 Dipk1a Dixdc1 Dkk2 Dlat
Dlc1 Dld Dlg2 Dmd Dmpk Dmxl1 Dmxl2 Dnah11 Dnajc28 Dnhd1 Dnmt3a Dock9 Dop1a Dop1b Dpf3 Dph6 Drc8 Drosha Dst Dtna Dtx3 Dusp10 Dync1i2 Dynll2 Dyrk2
Dzip3 E2f8 Echdc2 Eda2r Eef1akmt2 Eef2k Efhc1 Efhd1 Efr3b Egfr Egr1 Eif4h Elapor2 Elp4 Eml1 Enc1 Endod1 Enpep Enpp5 Epb41l2 Epdr1 Epg5 Epha4 Epha5 Ephb1
Epm2aip1 Epsti1 Erbb3 Erbb4 Ercc6 Eri2 Esr1 Esrrb Etaa1 Etfbkmt Ewsr1 Exoc4 Exoc6 Extl1 Eya1 Fads2 Fam120c Fam13c Fam217b Fam78a Fam98b Fancm Fas Fat1 Fat4
Fbn1 Fbp2 Fbxo3 Fbxo40 Fbxo9 Fbxw2 Fbxw7 Fech Fer Fez2 Fgd6 Fgf6 Fhl1 Fhl3 Filip1 Filip1l Fitm1 Fktn Flrt2 Flrt3 Fmnl3 Fmo4 Fn1 Fnbp4 Fndc3a
Fndc5 Fras1 Frem1 Frem2 Frk Fry Fsd1l Fstl5 Fth1 Fubp3 Fut10 Fxyd6 Fyco1 Fzd4 Fzd7 G0s2 Gab1 Gabbr1 Gadl1 Galc Galntl6 Gas2 Gas7 Gbf1 Gdap1
Gen1 Gfod1 Gjc1 Glce Glg1 Gnptab Golga2 Golga4 Golgb1 Got1 Gpam Gpatch8 Gpd1 Gpd1l Gphn Gpr21 Gpr52 Gprasp1 Gprasp2 Gprin3 Gpt2 Gramd1b Gramd1c Grk5 Gsk3b
Gsn Gspt2 Gucy1a1 Gucy1b2 Gys1 Hcn1 Hdhd2 Heatr5a Heatr6 Hectd4 Heg1 Helz Herc1 Herc2 Herc3 Herc6 Hgsnat Hibch Hjv Hlcs Hlf Hltf Hmbox1 Hmcn1 Hmg20a
Hmgcs1 Hmgn3 Homer2 Hoxa5 Hoxa9 Hpgd Hs3st5 Hspa2 Hspb2 Hspg2 Htt Huwe1 Hyal4 Ibtk Ica1l Ice2 Ifi44 Ifi44l Ifit1bl1 Ifit2 Ifit3 Ifna14 Ift172 Ift81 Igdcc4
Igfbp5 Igip Igll1 Igsf9b Iho1 Ikbkb Ikzf2 Il17d Inmt Ino80d Inpp5b Ireb2 Irs1 Islr Itfg1 Itfg2 Itga11 Itga7 Itga9 Itgb1bp2 Itgb6 Itgbl1 Itih4 Itih5 Itpr2
Jak2 Jarid2 Jph1 Jph2 Jun Kalrn Kat2a Kat6b Kbtbd12 Kbtbd3 Kcnj2 Kdm5a Kif13a Kif13b Kif1b Kif5a Kin Klf12 Klf13 Klhdc1 Klhl31 Klrg1 Kmt2a Kmt2c Kmt2d
Kmt5b Kntc1 Kremen1 Ky L2hgdh Lama4 Lamb2 Lars2 Lasp1 Lcor Ldb3 Ldhb Ldhd Ldlrad4 Lefty1 Lefty2 Leng8 Lgalsl2 Lgi1 Lima1 Limch1 Lmo7 Lmod1 Lmod3 Lnpep
Lrba Lrig2 Lrmda Lrp1b Lrp6 Lrrc37 Lrrc39 Lrrfip1 Lrrfip2 Lrrtm4 Lsm14b Lsm8 Lsp1 Ltbp1 Luc7l Luc7l3 Ly6g5b Lyst Macf1 Madd Maf Magi1 Malat1 Mamdc2 Maml3
Mamstr Maob Map2k6 Map3k13 Map4 Map6d1 Mapda Marchf8 Marf1 Masp1 Mau2 Mb Mbd5 Mbip Mbnl1 Mboat1 Mbtd1 Mbtps2 Mc4r Mcc Mcm9 Mcoln3 Mcts1 Mdh1 Mdn1
Med12 Med13 Med13l Med14 Med23 Med24 Med7 Mef2c Megf10 Meis1 Meox2 Mfap4 Mfap5 Mia2 Mlec Mlf1 Mmachc Mmp16 Mnat1 Mon2 Mpdz Mphosph6 Mphosph9 Mpp7 Mpped2
Mro Mroh7 Mrps25 Mrtfb Msh2 Mss51 Mstn mt-Co3 mt-Nd4 mt-Nd5 Mtcl3 Mterf4 Mtf2 Mtmr3 Mtmr4 Mtr Mtres1 Mtss1 Muc20 Mvb12b Mycbp2 Myh1 Myh10 Myh2 Myh3
Myh6 Myh7 Myh7b Myh8 Myl1 Myl3 Mylip Mylk2 Mylk3 Myo18a Myo18b Myo5a Myo6 Myo9a Myom1 Myom2 Myom3 Myorg Myot Myoz3 Mypn Mysm1 N4bp2l2 Naa40 Naaladl2
Napepld Nav1 Nav2 Nbea Nbeal1 Ncald Ncoa2 Ncor1 Ndrg2 Ndst1 Neb Nedd1 Nek10 Nek9 Nemf Neo1 Nes Neu3 Neurl2 Nexn Nf1 Nfia Nfib Nfix Nhlrc2
Nicn1 Nid2 Nin Nipal3 Nipsnap3b Nkain2 Nktr Nnt Nos1 Notch2 Notch3 Nphp1 Npnt Nptn Npy6r Nr2c1 Nr3c2 Nrap Nrep Nrp1 Nsd1 Nsd3 Nt5c1a Nudt12 Nudt3
Nudt4 Nxpe3 Obscn Obsl1 Oga Ogt Olfml1 Ophn1 Osbp Osbpl6 Osbpl7 Osgepl1 Osgin2 Ostn Otud4 Oxnad1 P2ry1 Pacs2 Palld Palmd Pan2 Pank1 Paqr9 Parp14 Patj
Pax3 Pbx1 Pbx2 Pcbd2 Pccb Pcdhb13 Pcdhb16 Pcdhb17 Pcdhb18 Pcdhb19 Pcdhb7 Pcdhgc5 Pcid2 Pcyox1 Pde11a Pde4dip Pde5a Pde7b Pdha1 Pdha2 Pdik1l Pdk2 Pdp1 Pdzd2 Pebp4
Per3 Pex7 Pfkfb1 Pfkm Pgap1 Pggt1b Pgm5 Pgpep1 Pgr Phka2 Phldb1 Phospho2 Pi16 Pigl Pigm Pik3c2b Pikfyve Pilrb2 Pkd1l1 Pla2g7 Plagl1 Plagl2 Plcb1 Plcb4 Plcd4
Plcl1 Plcz1 Pld1 Plec Plekha5 Plxdc1 Plxnc1 Pmpcb Pnisr Pogz Polr3k Pomk Pou2f1 Ppara Ppargc1b Ppfibp1 Ppfibp2 Ppm1k Ppp1r12b Ppp1r1c Ppp1r2 Ppp1r3a Ppp1r3c Ppp2r3a Ppp3cb
Ppwd1 Prex2 Prickle1 Prkag3 Prkcq Prkn Prpf18 Prpf4b Prph2 Prr16 Prrc2c Prrx1 Ptcd2 Pter Ptgdr Ptprb Ptprd Ptprf Ptprm Ptprs Pus10 Pwwp3b Pygm Qdpr Rabgap1l
Ralgapa1 Ralgapa2 Rapgef1 Rapgef2 Raph1 Rarb Rasa1 Rasa4 Rasal2 Rasgrp3 Rassf4 Rassf9 Rbak Rbfox2 Rbis Rbl1 Rbm14 Rbm24 Rbm25 Rbm41 Rbm43 Rbm5 Rbms2 Rbms3 Rc3h2
Rcan2 Rcbtb1 Rcsd1 Rdh5 Reep1 Rergl Resf1 Ret Rfc3 Rfx7 Rgn Rhobtb1 Rimklb Rnf128 Rnf168 Rnf213 Rnf217 Rnpc3 Rock1 Ropn1 Rps6ka2 Rps6ka6 Rsad2 Rskr Rspo3
Rtn4ip1 Rttn Rufy3 Runx1t1 Rwdd3 Rxrg Ryr1 Sacs Samd9l Satb1 Scara5 Scin Scn2b Scn4a Scn4b Scn7a Sdha Sec16b Sec31b Secisbp2l Sema3c Sema5a Sema6a Sema6c Sema6d
Senp8 Sepsecs Setbp1 Setd4 Setx Sf3a3 Sfrp4 Sft2d2 Sgcd Sh3yl1 Shisa4 Shpk Shprh Sidt2 Six1 Skp1 Slc10a7 Slc12a2 Slc12a6 Slc15a2 Slc16a1 Slc18b1 Slc20a2 Slc23a2 Slc25a11
Slc25a12 Slc25a16 Slc25a17 Slc25a34 Slc25a36 Slc25a4 Slc25a40 Slc29a1 Slc29a2 Slc2a12 Slc2a4 Slc35e3 Slc36a2 Slc38a11 Slc38a3 Slc40a1 Slc44a2 Slc44a5 Slc45a3 Slc49a4 Slc4a7 Slc67a2 Slc6a1 Slc9a2 Smad2
Smad9 Smarca2 Smc6 Smg6 Smoc2 Smpx Smyd1 Snca Snrnp35 Snrnp70 Snrpa1 Snrpn Snx21 Snx7 Sorbs2 Sorl1 Sos2 Sox6 Sp2 Sp4 Spag17 Spata20 Spata25 Spg11 Spry2
Spsb4 Sptan1 Sptbn1 Spx Srl Srr Srrm2 Srsf10 Srsf2 Srsf5 Sspn St8sia2 Stac3 Ston2 Stx16 Sugp2 Sumo2 Sumo3 Sun1 Suox Svil Sync Syne1 Syne3 Synj2bp
Synm Synpo2l Synrg Sypl2 Tacc2 Taf1 Taf15 Tal2 Tamm41 Taok1 Tapbpl Tardbp Tbc1d16 Tcap Tcf4 Tdo2 Tdrd6 Tead1 Tenm1 Tet1 Tet2 Tgfb2 Thrsp Tln2 Tm6sf1
Tmem108 Tmem117 Tmem131l Tmem144 Tmem161b Tmem182 Tmem47 Tmem63a Tmem65 Tmem69 Tmem74b Tmem80 Tmem8b Tmem94 Tmt1b Tnfrsf19 Tnik Tnni1 Tnrc6a Tnrc6b Tnrc6c Tns1 Tnxb Tob1 Tob2
Togaram1 Tom1l2 Tpcn1 Tpi1 Tpm1 Tpm3 Tppp2 Tra2a Traf5 Trak1 Trdmt1 Trdn Trerf1 Trim45 Trim52 Trim55 Trim7 Trio Trip4 Trmt11 Trpm4 Trps1 Trpv1 Trrap Tsc1
Tspan18 Tspan2 Tspyl5 Ttc14 Ttc3 Ttn Tubgcp5 Tug1 Tulp4 Txlnb Tyrp1 Uaca Uba5 Ubr2 Ugt3a2 Unc13b Upf3a Usp2 Usp32 Usp34 Usp40 Usp46 Usp54 Utrn Vdac3
Vps13a Vps13b Vps13c Vps13d Vps39 Vps52 Vsig10 Vstm4 Wdfy3 Wdr11 Wdr37 Wdr6 Wdr7 Wfdc11 Wnk1 Wnk2 Wnt5a Wsb1 Xkr6 Xpa Xpo4 Yap1 Ylpm1 Ythdc2 Zbtb20
Zbtb37 Zc3h13 Zdhhc21 Zdhhc7 Zfhx4 Zfp3 Zfpm2 Zfyve16 Zgrf1 Zhx3 Zic1 Zkscan8 Zmym2 Zmym3 Znrf1 Zrsr2-ps1 Zscan20 Zscan26 Zscan30 Zxdb Zxdc

Study: GSE48828
